Cell-essential genes in MC38-OVA
Mus musculus, BioGRID ORCS

Cells: MC38-OVA (Colonic Adenocarcinoma Cell Line)
Setup: Timecourse, 12 Days
Phenotype: cell proliferation
Library: mTKO (mouseTKO) (CRISPRn, knockout, Cas9)
Format: Pool, negative selection
Genes scored: 19466
Analysis: BAGEL
Hit criterion: Score.1 (Bayes Factor) > 5.0
Study: Lawson KA (2020), PMID 32968282

Hits (1736):
Smu1, Rack1, Prpf8, Rrm1, Banf1, Magoh, Dbr1, Rpsa, Rpl8, Ube2i, Rps3, Cse1l, Pwp2, Xpo1, Wdr33, Dhx15, Eif3i, Atad3a, Cpsf1, Smc5, Tubg1, Sf3a2, Spc24, Rad51, Pafah1b1,
Slc7a6, Psmb7, Dtymk, Cad, Qars1, Exosc4, Exosc7, Vcp, Isg20l2, Cct2, Dync1h1, Kpnb1, Emg1, Dolk, Ddx54, Cdk1, Nsmce3, Arcn1, Ppan, Ftsj3, Cct3, Rpl4, Dkc1, Hmgcs1, Pold3,
Strap, Cflar, Psma3, Gtpbp4, Rabggtb, Vdac2, Utp6, Heatr1, Eif3m, Psma2, Cops4, Cfap298, Erh, Eef1a1, Rad9a, Nol9, Skic8, Mybbp1a, Bysl, Actr10, Tubb5, Psma6, Gtf2h2, Vmp1, Tonsl,
Pole2, Kars1, Dhdds, Mcm3, Snrpg, Psmb4, Alg2, Tnpo1, Numa1, Ddx10, Gpn3, Mcm6, Polr2l, Copa, Yars2, Polr2h, Brf1, Ncbp2, Cct5, Exosc2, Sf3a3, Rps11, Eif3g, Dnm2, Phb2,
Nol10, Pcna, Ss18l2, Gtf2b, Phf5a, Bcl2l1, Birc5, Eif2b2, Xab2, Thg1l, Copg1, Nol11, Gins3, Atp6v0c, Cdk7, Supt16, Exosc8, Psmb5, Anapc11, Rps5, Smc6, Psmb2, Fcf1, Ciao2b, Eif4a3,
Eif6, Dctn6, Mre11a, Topbp1, Rbbp6, Gtf2a2, Ddx49, Napa, Eif5, U2af1, Txn1, Gpn1, Sp140l2, Haus5, Utp23, Lrr1, H2az1, Psmd6, Vps4b, Mcl1, Nup160, Cdc45, Uba1, Ercc2, Scap,
Chordc1, Cct4, Nup205, Rngtt, Ruvbl2, Ran, Tamm41, Fxn, Cpsf2, Psmb6, Eif2s1, Psmb1, Cnot3, Top2a, Oip5, Gps1, Pnkp, Ccnk, Pyroxd1, Ngdn, Eef2, Dhfr, Rpp21, Rpf2, Tsg101,
Psma4, Ufd1, Hira, Rad17, Vps25, Etf1, Rpl10a, Pcid2, Wdr18, Wdr36, Lsm5, Cinp, Hinfp, Rps7, Ppp1cb, Ndor1, Sod1, Rpa1, Snapc5, Nedd8, Top3a, Pes1, Rcl1, Wdr73, Polr3h,
Txnl4a, Arl2, Ecd, Mepce, Snrpe, Yars1, Prelid1, Rpl10, Sdad1, Psma5, Hus1, Abce1, Ppp1r8, Rbx1, Snrnp200, Slc3a2, Phb1, Nedd1, Ppwd1, Huwe1, Bub3, Cops6, Smc3, Dctn5, Pmpcb,
Pgk1, Traip, Nle1, Anapc2, Copb2, Slc7a1, Rps14, Utp4, Ears2, Cope, Racgap1, Dohh, Ubtf, Aars1, Copb1, Nat10, Rnf4, Nubp1, Fbl, Imp3, Ppil4, Krr1, Arf1, Polr3c, Cstf3,
Ppp1ca, Rae1, Prim2, Cdk12, Ddx20, Rrp7a, Thoc3, Rpl23a, Timm44, Orc5, Gmppb, Hspd1, Sf3b6, Mars1, Chmp4b, Mphosph10, Lsm7, Dcaf1, Mettl3, Exosc5, Tyms, Rpl14, Rprd1b, Preb, Ndrg3,
Yju2, Atp6v1g1, Nuf2, Ubl5, Pfn1, Prpf38a, Nop58, Tsr2, Nrf1, Ahcy, Tomm70a, Ncapg, Dpagt1, Polr1h, Naca, Nploc4, Tsen54, Eif2b3, Srrm1, Sacm1l, Toe1, Sfi1, Gins2, Wdr46, Ipo11,
Nus1, Mcm7, Utp15, Plk1, Dcaf13, Cenpm, Prmt5, Rangap1, Tbca, Polr2c, Rps2, Pnn, Ddx55, Vrk1, Rrp36, Rbbp4, Hsp90ab1, Mcm2, Atr, Psmd8, Fars2, Rps19, Snrpb, Rps16, Rpl19,
Mtrex, Mettl14, Ints11, Znhit2, Las1l, Ints7, Ggps1, Gtf3a, Ddx47, Noc3l, Pik3r4, Atp2a2, Cenatac, Mtrr, Dhps, Wdr43, Aldoa, Gtf2h3, Polr1c, Polr2d, Smc1a, Myh9, Trappc11, Tmem41b, Ddx24,
Psmc6, Gpn2, Hars1, Prim1, Cops3, Polr2f, Osgep, Bms1, Rpl13a, Hnrnpk, Smg1, Prmt1, Srsf1, Umps, Cops2, Mad2l1, Nsl1, Eftud2, Pold1, Psmg4, Pelo, Cdc37, Nsmce2, Wdr12, Trappc4,
Mms19, Trmt112, Ndc80, Clp1, Spc25, Dctn3, Copz1, Uso1, Isy1, Anapc4, Atp6v1a, Rpl7a, Luc7l3, Polr1d, Pop4, Wbp11, Ssu72, Rpl23, Ppp1r10, Hcfc1, Polg2, Chek1, Rad1, Vwa5a, Rpl24,
Mms22l, Psmc5, Psmd13, Igbp1, Ddx18, Shq1, Gnb1l, Cenpi, Aqr, Tcp1, Psmc4, Psmd4, Lsm10, Hdac3, Arf4, Ctps1, Cdc73, Kat8, Rnasek, Rcc1, Polr2i, Cenpa, Snrnp70, Atp5f1a, Atl2,
Ube2n, Dut, Polr2j, Cdc42, Rbm19, Eif3c, LTO1, Haus6, Polr1a, Chmp6, Ddx3x, Ppp1r12a, Cenpn, Gnl3, Iscu, Ddx56, Dhx9, Hspa9, Rps9, Nbas, Efl1, Rpl27, Vdac3, Plrg1, Cdk9,
Virma, Snrpd3, Gatb, Rps4x, Ppil2, Ddx51, Dad1, Pdcd11, Snrpf, Rbm15, Wdr1, Anapc1, Timeless, Wdr82, Tomm40, Smg5, Tma16, Eif2s3x, Kif14, Sf1, Aasdhppt, Vps13d, Supv3l1, Ctr9, Sars1,
Tial1, Ddost, Dph6, Wdr7, Ythdf2, Dtl, Gnl2, Psmb3, Smc2, Sec61a1, Polr2g, Dnaaf5, Cnot9, Cdipt, Cpsf6, Hspa5, Wdr5, Ptpn11, Pcf11, Atp6v1b2, Rrn3, Ccnb1, Chaf1b, Cpsf4, Tapt1,
Rps13, Ago2, Lsm3, Sf3a1, Kif11, Vps29, Sympk, Gmps, Afg2a, Cct8, Cct7, Atp5f1b, Mettl1, Dnaaf10, Eif2b5, Sem1, Romo1, Cmtr1, Tut1, Tango6, Rad21, Ints3, Nxf1, Ykt6, Ruvbl1,
Actl6a, Eif3h, Imp4, Spring1, Rpp40, Ncbp1, Med20, Fnta, Txnl4b, Fignl1, Rps29, Taf1b, Polr1b, Ints9, Polr2e, Cactin, Psma1, Rpl18a, Wdr3, Uhrf1, 43715, Ak2, Tomm22, Srbd1, Ctdp1,
Crnkl1, Bud31, Sf3b5, Trappc1, Dhx33, Ppp1r7, Metap1, Ppat, Med14, Tbcb, Naa30, Stx5a, Sf3b3, Mgat1, Ranbp2, Ttk, Ska1, Upf2, Mdn1, Mrpl12, Nol6, Pop7, Hnrnpl, Lsm2, Nsmce4a,
Slc35b1, Dars1, Cdc26, Uba2, Rpp38, Atp1a1, Puf60, Rrp12, Yeats2, Utp11, Psma7, Zbtb8os, Dis3, Sae1, Mastl, Pgd, Psmc1, Cdc123, Rfc5, Pmf1, Ahctf1, Jmjd6, Nudt21, Prc1, Cdca5,
Rrs1, Coasy, Cops5, Rpl7, U2af2, Sart3, Mthfd1, Oxa1l, Taf5, Atp6v1e1, Dimt1, Prpf19, Tsr1, Lage3, Rpia, Dcp1a, Usp39, Tinf2, Mnt, Pfas, Eapp, Mak16, Ints4, Pik3c3, Ttc1,
Ddb1, Rbm22, Cenpl, Psmc3, Pggt1b, Nup188, Prelid3b, Sec22b, Sde2, Atp6v0e, Eif3d, Sys1, Paics, Med26, Sap130, Ddx21, Ddx1, Rtf2, Wars2, Rpp30, Nup54, Mettl16, Trappc8, Adat3, Rpn1,
Tbp, Ticrr, Ube2g2, Mrto4, Ppp2r3c, Rnmt, Syvn1, Rbm25, Letm1, Bop1, Ncapd2, Tex10, Zpr1, Wtap, Nars2, Pelp1, Snrpd2, Farsb, Tbce, Cwf19l1, Qrsl1, Cdc27, Dhx37, Snrpd1, Tubgcp2,
Bcs1l, Rfc2, Kdm8, Tbl3, Smg8, Rab7, Urb1, Zmat2, Ppp1r11, Kri1, Oxsm, Gnl3l, Rsl1d1, Ankle2, Smg6, 43529, Nars1, Eif3f, Nip7, Skp2, Cpsf3, Timm50, Xrn1, Nifk, Dnajc2,
Rpl13, Eif3e, Hgs, Naf1, Exoc4, Gtf2h1, Fadd, Golt1b, Slu7, Cebpz, Pde12, Snapc4, Npat, Clns1a, Rpl35a, Nup214, Snw1, Rsl24d1, Eif4a1, D8Ertd738e, Mcrs1, Abt1, Nfyc, Yrdc, Eef1e1,
Cenpw, Fpgs, Trmt10c, Ttf1, Nfyb, Taf1a, Fau, Atp6v0b, Atg9a, Psmd3, Ercc3, Nsmce1, Cnot2, Kin, C1d, Osbp, Zcchc9, Pno1, Wrap53, Leng1, Prpf38b, Urod, Mcm4, Ell, Cstf1,
Rpl27a, Hjurp, Dolpp1, Wee1, Guk1, Alg14, Tex13b, Pars2, Exosc3, Trappc5, Eif2b1, Supt4a, Sepsecs, Scfd1, Derl1, Alg1, Bud23, Trnt1, Tubgcp4, Iars2, Gart, Ddx6, Polr3e, Pdcd6ip, Hnrnpu,
Sap30bp, Haus7, Rps26, Arfrp1, Cdc5l, Hyou1, Med11, Psmd1, Cenpo, Snapc3, Dhodh, Ddx59, Adsl, Dgcr8, Yipf5, Ddx5, Snapc1, Ddx39b, Tars1, Fbxo5, Ythdc1, Cox6c, Rpl11, Kif23, Rbm17,
Mrps2, Polr2b, Brix1, Cog5, Glrx5, Dph5, Nup107, Atp5f1d, Rpl12, Mis18a, Utp3, Sec13, Sp110, Mrpl49, Srp14, Farsa, Fdxr, Gemin4, Csde1, Nop14, Sf3b4, Pold2, Gars1, Dctn2, Exosc10,
Exosc9, Mars2, Atp6v0d1, Polr1f, Vps35, Haus1, Ubxn2a, Nmd3, Tsen2, Smg7, Taf13, Pabpn1, Nup62, Orc4, Wdr74, Slc7a6os, Cul3, Wdr75, Nucleolin, Casp8ap2, Atp5po, Aurkb, Nom1, Polr3a, Impdh2,
Lsm8, Gins4, Pam16, Srsf5, Rnps1, Rps15a, Ak6, Tfdp1, Rps17, Cog7, Dna2, Psmd14, Rfc4, Ppp4c, Mrpl35, Ier3ip1, Anapc15, Armc7, Mrgprd, Dnlz, Cnot10, Tmem258, Cdc23, Gosr1, Grwd1,
Ripk1, Nudc, Nfs1, Rrm2, Gpx4, Scd2, Actr6, Stk11, Pomp, Ppa1, Sf3b2, Rplp0, Ptdss1, Nop53, Sugt1, Prpf4, Haus3, Trmt5, Vars2, Ncapd3, Iars1, Brf2, Lonp1, Cdc6, Rad50,
Tufm, Map2k5, Prpf31, Hars2, Polr1g, Atrip, Rbmx2, Rft1, Crcp, Suds3, Lsm4, Terf2, Eif1ad, Nop9, Alyref, Ap2s1, Utp20, Zfp407, Phax, Rint1, Pak1ip1, Setd1a, Slc39a10, Naa25, Tsfm,
Pgam1, Snip1, Prkra, Gosr2, Rpl37, Ints2, Dnaja3, Dnajc8, Nup88, Lin52, Rpl30, Thoc5, Mrpl20, Pkmyt1, Chmp2a, Trmt6, Mrpl57, Incenp, Rpl32, Cyc1, Ppp1r15b, Wdr77, Med8, Hexim1, Adam10,
Ints8, Rfc3, Gm9923, Psmc2, Kansl1, Ctcf, Nup133, Kmt5a, Xrn2, Ipo7, Cdc16, Eri1, Rpl7l1, Dars2, Atic, Vps33a, Hsd17b10, Snf8, Smc4, Trappc3, Supt5, Capzb, Gtf3c5, Cnot6l, Get3,
Bccip, Dctn4, Aurka, Clasrp, Gak, Cnot1, Samm50, Thoc1, Nop2, Cog3, Rrp1, Tfam, Asf1a, Dhx36, Rpl17, Anapc5, Tbk1, Sbds, Dph2, Rpp25l, Dnajc17, Cdca8, G3bp1, Gtf3c3, Ccnf,
Eny2, Taf6, Wdr55, Drap1, Psmd12, Rps25, Dis3l, Usp8, Map3k7, Ect2, Cept1, Ldha, Snupn, Lin54, Arpc4, Dnmt1, Espl1, Rps12, Polr2a, Sfpq, Utp18, Ddx23, Ppp6c, Dscc1, Zbtb35,
Zzz3, Ttc27, Ik, Ccdc12, Snrnp25, Fam50a, Rpe, Ska2, Timm10, Adss2, Slc35a1, Ogdh, Ube2f, Upf1, Rps20, Gemin6, Bard1, Gfpt1, Mrps30, Nup43, Pnpt1, Hbs1l, Eif2s2, Rbm33, Rpl26,
Ncapg2, Rpf1, Pdcd7, Cand1, Dis3l2, Polr3b, Zfp207, Naa50, Acaca, Uba3, Eif4g2, Leo1, Ice1, Tubgcp3, Dync1i2, Zfp236, Orc1, Cenpe, Arih2, Sec31a, Rars1, Yeats4, Paf1, Cenpp, Skp1,
Polr3d, Ube2z, Rpain, Riok1, Rev3l, Mat2a, Haus2, Bub1b, Srsf3, Sf3b1, Cdc20, Hdac1, Nampt, Vhl, Mrpl38, Mcm5, Mtx1, Idi1, Rif1, Mrps7, Rab18, Mrps11, Kat5, Srcap, Taf10,
Cog4, Nvl, Mrpl36, Snrpc, Rbck1, Uxt, Timm29, Rpl38, Arih1, Lyrm4, Uqcrq, Mecr, Wdr83, Med6, Pop5, Mvk, Ndufab1, Prpf6, Wac, Zfc3h1, Mia2, Ppie, Selenoi, Btf3, Eefsec,
Psmd7, Mrpl41, Gfer, Rps27, Nol7, Pabpc1, Gml, Trmt61a, Yae1d1, Rpap1, Ncaph, Srrt, Fasn, Tsen15, Mcm3ap, Ipo5, Tpi1, Nae1, Med22, Anapc13, Rbbp5, Hapstr1, Supt6, Ubr4, Znhit6,
Rpl31, Idh3a, Ndufb11, Knl1, Spout1, Mrpl4, Nxt1, Hnrnpc, Traf3, Mvd, Gapdh, Slc38a2, Uqcrfs1, Flcn, Rnf20, Trmt10a, Rpusd4, Aars2, Vma22, Ccm2, Cmip, Cltc, Brd1, Ist1, Pole,
Hsd17b12, Faf2, Gmnn, Eipr1, Ciao3, Grb2, Pdcd5, Skic2, Cenpt, Ttc4, Sephs2, Esco2, Cul4b, Prorp, Gtf2f2, Ankrd11, Mrpl46, Ccnh, Mrps6, Spcs2, Seh1l, Ccna2, Gpatch1, Prkrip1, Nup85,
Pmpca, Rps21, Becn1, Cwc15, Rb1cc1, Mrpl17, Ddx41, Nelfb, Ltv1, Tfrc, Grpel1, Psmg2, Ccdc86, Pfdn5, Tmem167, Rps8, Lin9, Tsen34, Rrp9, Telo2, Timm13, Kif18a, Hspa8, Gemin8, Ube2m,
Xrcc3, Tti2, Wdr25, Pstk, Zrsr2, Sp140, Haus4, Trmu, Tmx2, Mrps14, Psmd11, Thap11, Fam32a, Dnajc9, Tab2, Pkm, Sephs1, Mrpl13, Mrpl14, Rpl36al, Syf2, Polr1e, Ndc1, Wdr4, Ptar1,
Nsf, Cog2, Atp5f1c, Rpl18, Gtf2e2, Cdc40, Denr, Ckap5, Acox1, Zfp574, Ptbp1, Dcp2, Cds2, Rrp15, Brd2, Sdhb, Pcyt2, Washc5, Caml, Parn, Mrpl48, Ccdc174, Mrpl37, Get1, Spdl1,
Men1, Rpl35, Nup155, Cdk10, Tpt1, Fus, Psmg3, Elf2, Nkap, Derl2, Zfp830, Tax1bp1, Bod1l, Cox4i1, Rpl37a, Pdrg1, Eif4e, Ankrd52, Naa20, Kif18b, Mrpl10, Cnot11, Spred2, Mrpl23, Rab6a,
Sdhd, Dicer1, Taf1c, Kcmf1, Cul5, 2310011J03Rik, Snrnp27, Max, Thoc2, Ttc14, Aco2, Gpkow, Sel1l, Pmvk, Uqcr10, Fntb, Cog6, Taf12, Eno1, Polr2m, Atp5me, Nubp2, Mrps15, Dnm1l, Nop16,
Uri1, Eif1, Cirsr, Triap1, Gtf3c2, Ska3, Mrpl47, H2bc18, Ankrd49, Mtg1, Slbp, Hypk, Stil, Pola1, Srsf11, Taf2, Gtf3c6, Srp72, Rnf31, Setd2, Ufl1, Tfip11, Rps3a1, Nosip, Med28,
Eprs1, Tars2, Bora, Mrpl52, Mbd3, Nob1, Mcph1, Slc25a3, Pola2, Tefm, Hsf1, Polr3k, Atp6ap1, Ipo13, Tbc1d20, Sp1, Mrpl40, Polg, Sin3a, Ddx27, Sap18, Myc, Ggnbp2, Zbtb11, Dhx16,
Cops8, Ube3d, Vps16, Cops7a, Rfc1, Nutf2, Mrpl22, Elac2, Tada2a, Ing2, Upf3b, Ssbp1, Zmat5, Fitm2, Eif3b, Cog1, Rbm42, Rtf1, Rpap2, Nup50, Gabpa, Kif4, Nhp2, Snrnp35, Pigu,
Rnf40, Fdx2, Ddx52, Naa35, Usp36, Vps18, Rnaseh2c, Gtf3c1, Mrps25, Cabin1, Mims1, Mphosph6, Cox16, Dnttip2, Pop1, Pcbp2, Mrpl51, Timm22, Cenph, Ciao1, Vps72, Atp6v1c1, Cdc7, Lsm11, Dlst,
Utp25, Cars2, Brms1, Pgs1, Top1, Mrps34, Rps27a, Znhit1, Taok1, Uqcrc2, Cmtr2, Mroh2a, Dmap1, Slc33a1, Atp5pf, Ncaph2, Atg7, Get4, Vars1, Ccne2, Snap23, Pus7, Mrpl16, U2surp, Rplp1,
Ep300, Srpra, Atp1b3, Mrpl45, Ric1, Pwwp3a, Urb2, Wars1, Sarnp, Mrpl53, Eral1, Sumo2, Arpp19, Tpr, Rabggta, Actr2, Atp5mf, 1700018F24Rik, Prpf4b, Sec16a, Noc2l, Pcnt, Dhx35, Mzt1, Ciapin1,
Ola1, Lars2, Rpl29, Nsa2, Rad51d, Arglu1, Gar1, Aurkaip1, Atp5pb, Kansl2, Tkt, Gpaa1, Fech, Snrnp48, Srsf2, Eef1g, Asf1b, Gbf1, Ddi2, Ptpn23, Ssrp1, Ess2, Mrpl3, Sars2, Mtif2,
Kansl3, Mtrf1l, Naa38, Ewsr1, Crls1, Uspl1, Bcas2, Ube2d3, Rbm14, Adat2, Rpl34, Wipi2, Ppp2r1a, Mrpl39, Arpc2, Tk1, Msn, Mrps12, Atp6v1f, Eif5a, Pi4ka, Tlnrd1, Pfdn2, Cdin1, Tspyl1,
Mbtps1, Eloc, Duxf3, Rprd2, Taf3, Taf11, Uqcrc1, Gtf2e1, Fam204a, Hectd1, Rpa2, Sp140l1, Rexo2, Gm7104, Akirin2, Mrpl18, Glrx3, Tnpo3, Prkar1a, Atp6v1h, Dux, Eif3a, Hemk2, Btg3, Msto1,
Prr14l, Sp8, Dido1, Vezt, Ndufb4, Fen1, Got2, Gpank1, Or5ac21, Xpo5, Vps37a, Ctnnbl1, Mgat2, Cnot7, Mrps24, H2ac25, Bbx, Nf1, Camsap3, Brca1, Rnaseh2a, Api5, Cep55, Rgp1, Tti1,
Fis1, Alg11, Usp37, Snrpa, Dph1, Rragc, Wdr48, Ddx19a, Stx18, Pdcd10, Mrpl24, Timm23, Anapc10, Ngly1, Gigyf2, Irf2bp1, Larp7, Mrps5, Srd5a3, Terf1, Zdhhc5, Polrmt, Gtf3c4, Commd3, Uqcrb,
Tfg, Mcm10, Kdm2a, Sbno1, Noc4l, Mrpl34, Nop56, Trub2, Steep1, Mafa, Mrpl42, Nupr2, Tiparp, Hccs, Rtcb, Rbm39, Dnajc13, Mrpl11, Esf1, Mtr, Sqstm1, Tceanc2, Polq, Gm10972, Srgap2,
Nup153, Rpa3, Snrpa1, Znrd2, Edf1, Hdac2, Atp2b1, Taf9, Cox20, Pigz, Fip1l1, Mrps18a, Rraga, Vcpip1, Heatr3, Pigs, Pak2, Ppp2ca, Elp6, Tmem115, Mis18bp1, Cks1b, Cip2a, Zbtb17, Bap1,
Sub1, Metap2, Rnaseh2b, Thap12, Pdcl3, Mmadhc, Smarca5, Setdb1, Or9i2, Lamtor2, Lsg1, Mtg2, Mrps27, Zc3h18, Mcmbp, Atp5f1e, Kat7, Smg9, Nudcd3, Dnaja1, Senp6, Flvcr1, Hscb, Twnk, Trpm7,
Mmachc, Ugt1a1, Mis12, Or55b3, Gdi2, Actr3, Mrps16, Nrde2, Mki67, Tpx2, Palb2, Scaf4, Ppp6r3, N4bp1, Casc3, Cd2bp2, Eif2b4, Lipt1, Phyh, Med30, Sharpin, Mfn1, Rtraf, Rnf113a1, Tbc1d25,
Ubp1, Rpl5, Pnisr, Rbm48, Cenpk, Mpdu1, Rer1, Zranb1, Rps15, Ssb, Mrps21, Wbp4, Or10al4, Recql4, Mcat, Or8g21, Ppig, Mrpl43, Aatf, Otub1, Snu13, Htatsf1, Rpl3, Ubap1, Casp8,
Yme1l1, Secisbp2, Ccnq, Cherp, Elp3, Traf2, Bag6, Vps41, Mad2l2, Mta2, Rpap3
